# Tofacitinib_NCI-H596

Organism: Homo sapiens
Source: Harmonizome dataset Tahoe Therapeutics Tahoe 100M Perturbation Atlas
Set type: drug perturbation
Association: gene-drug perturbation associations by differential expression of gene following drug perturbation
Measurement: gene expression by RNA-seq

Tofacitinib perturbation in NCI-H596 cell line (Tahoe Therapeutics)

Increased expression (100):
- TRIO (trio Rho guanine nucleotide exchange factor)
- EGFR (epidermal growth factor receptor)
- HMGA2 (high mobility group AT-hook 2)
- GBE1 (1,4-alpha-glucan branching enzyme 1)
- DST (dystonin)
- ASPH (aspartate beta-hydroxylase)
- KCNMA1 (potassium calcium-activated channel subfamily M alpha 1)
- HSP90B1 (heat shock protein 90 beta family member 1)
- LRBA (LPS responsive beige-like anchor protein)
- PLOD2 (procollagen-lysine,2-oxoglutarate 5-dioxygenase 2)
- PDE4D (phosphodiesterase 4D)
- PDE10A (phosphodiesterase 10A)
- NFAT5 (nuclear factor of activated T cells 5)
- UACA (uveal autoantigen with coiled-coil domains and ankyrin repeats)
- MYO1E (myosin IE)
- ANKRD17 (ankyrin repeat domain 17)
- RPS6 (ribosomal protein S6)
- PLCB4 (phospholipase C beta 4)
- PITPNC1 (phosphatidylinositol transfer protein cytoplasmic 1)
- SAMD4A (sterile alpha motif domain containing 4A)
- SLTM (SAFB like transcription modulator)
- EXT1 (exostosin glycosyltransferase 1)
- INHBA (inhibin subunit beta A)
- SYNE1 (spectrin repeat containing nuclear envelope protein 1)
- GPC6 (glypican 6)
- COL6A3 (collagen type VI alpha 3 chain)
- ACTG1 (actin gamma 1)
- ELL2 (elongation factor for RNA polymerase II 2)
- CTNNA1 (catenin alpha 1)
- NALF1 (NALCN channel auxiliary factor 1)
- CD2AP (CD2 associated protein)
- GNAS (GNAS complex locus)
- HNRNPC (heterogeneous nuclear ribonucleoprotein C)
- LRRFIP1 (LRR binding FLII interacting protein 1)
- SIPA1L3 (signal induced proliferation associated 1 like 3)
- AKAP12 (A-kinase anchoring protein 12)
- NAP1L1 (nucleosome assembly protein 1 like 1)
- MYO10 (myosin X)
- PDLIM5 (PDZ and LIM domain 5)
- HIVEP2 (HIVEP zinc finger 2)
- EHBP1 (EH domain binding protein 1)
- FLNB (filamin B)
- PSD3 (pleckstrin and Sec7 domain containing 3)
- NAMPT (nicotinamide phosphoribosyltransferase)
- CTNND1 (catenin delta 1)
- CDK13 (cyclin dependent kinase 13)
- IGF2BP2 (insulin like growth factor 2 mRNA binding protein 2)
- PKM (pyruvate kinase M1/2)
- ANKRD11 (ankyrin repeat domain 11)
- HDAC9 (histone deacetylase 9)
- MAML3 (mastermind like transcriptional coactivator 3)
- IGFBP3 (insulin like growth factor binding protein 3)
- PTK2 (protein tyrosine kinase 2)
- ANXA2 (annexin A2)
- INTS6 (integrator complex subunit 6)
- NCOR1 (nuclear receptor corepressor 1)
- PRKN (parkin RBR E3 ubiquitin protein ligase)
- FAT1 (FAT atypical cadherin 1)
- SCD (stearoyl-CoA desaturase)
- SETD5 (SET domain containing 5)
- SLC5A3 (solute carrier family 5 member 3)
- SPOCK1 (SPARC (osteonectin), cwcv and kazal like domains proteoglycan 1)
- NAV3 (neuron navigator 3)
- ADAMTS6 (ADAM metallopeptidase with thrombospondin type 1 motif 6)
- VMP1 (vacuole membrane protein 1)
- P4HA1 (prolyl 4-hydroxylase subunit alpha 1)
- FAM13A (family with sequence similarity 13 member A)
- S100A10 (S100 calcium binding protein A10)
- PDIA3 (protein disulfide isomerase family A member 3)
- RAI14 (retinoic acid induced 14)
- ERC2 (ELKS/RAB6-interacting/CAST family member 2)
- ERRFI1 (ERBB receptor feedback inhibitor 1)
- TENM3 (teneurin transmembrane protein 3)
- CD44 (CD44 molecule (IN blood group))
- THSD4 (thrombospondin type 1 domain containing 4)
- ZSWIM6 (zinc finger SWIM-type containing 6)
- MYH9 (myosin heavy chain 9)
- LIMCH1 (LIM and calponin homology domains 1)
- COL6A1 (collagen type VI alpha 1 chain)
- TJP1 (tight junction protein 1)
- COL5A1 (collagen type V alpha 1 chain)
- RPL37A (ribosomal protein L37a)
- FN1 (fibronectin 1)
- BRIP1 (BRCA1 interacting DNA helicase 1)
- ANKHD1 (ankyrin repeat and KH domain containing 1)
- PLCB1 (phospholipase C beta 1)
- SMAD3 (SMAD family member 3)
- SLC38A1 (solute carrier family 38 member 1)
- MYCBP2 (MYC binding protein 2)
- EFNA5 (ephrin A5)
- KMT2C (lysine methyltransferase 2C)
- LDHA (lactate dehydrogenase A)
- WSB1 (WD repeat and SOCS box containing 1)
- PCBP3 (poly(rC) binding protein 3)
- CTNNB1 (catenin beta 1)
- WWOX (WW domain containing oxidoreductase)
- GLIS3 (GLIS family zinc finger 3)
- IMMP2L (inner mitochondrial membrane peptidase subunit 2)
- RICTOR (RPTOR independent companion of MTOR complex 2)
- USP34 (ubiquitin specific peptidase 34)

Decreased expression (100):
- NKD1 (NKD inhibitor of Wnt signaling pathway 1)
- RPS16 (ribosomal protein S16)
- NAV2 (neuron navigator 2)
- MACF1 (microtubule actin crosslinking factor 1)
- SNX9 (sorting nexin 9)
- ROBO2 (roundabout guidance receptor 2)
- RPLP1 (ribosomal protein lateral stalk subunit P1)
- CARD16 (caspase recruitment domain family member 16)
- CEMIP (cell migration inducing hyaluronidase 1)
- MAML2 (mastermind like transcriptional coactivator 2)
- ITGA6 (integrin subunit alpha 6)
- STAG2 (STAG2 cohesin complex component)
- RPLP2 (ribosomal protein lateral stalk subunit P2)
- SP100 (SP100 nuclear body protein)
- ARHGEF12 (Rho guanine nucleotide exchange factor 12)
- TCF7L2 (transcription factor 7 like 2)
- ARFGEF2 (ARF guanine nucleotide exchange factor 2)
- KHDRBS1 (KH RNA binding domain containing, signal transduction associated 1)
- CHCHD2 (coiled-coil-helix-coiled-coil-helix domain containing 2)
- SPATA13 (spermatogenesis associated 13)
- WASF2 (WASP family member 2)
- ARPC1B (actin related protein 2/3 complex subunit 1B)
- GMDS (GDP-mannose 4,6-dehydratase)
- BIRC6 (baculoviral IAP repeat containing 6)
- FNIP1 (folliculin interacting protein 1)
- CDC42BPA (CDC42 binding protein kinase alpha)
- RBM25 (RNA binding motif protein 25)
- HSP90AA1 (heat shock protein 90 alpha family class A member 1)
- UBE2Z (ubiquitin conjugating enzyme E2 Z)
- DNAH14 (dynein axonemal heavy chain 14)
- H1-0 (H1.0 linker histone)
- RPL26 (ribosomal protein L26)
- CALM2 (calmodulin 2)
- PUM2 (pumilio RNA binding family member 2)
- SRRM2 (serine/arginine repetitive matrix 2)
- MYO5B (myosin VB)
- FTH1 (ferritin heavy chain 1)
- HNRNPK (heterogeneous nuclear ribonucleoprotein K)
- LMO7 (LIM domain 7)
- HSPH1 (heat shock protein family H (Hsp110) member 1)
- STK24 (serine/threonine kinase 24)
- NPC1 (NPC intracellular cholesterol transporter 1)
- YWHAB (tyrosine 3-monooxygenase/tryptophan 5-monooxygenase activation protein beta)
- IREB2 (iron responsive element binding protein 2)
- PPFIBP1 (PPFIB scaffold protein 1)
- KAT6B (lysine acetyltransferase 6B)
- TPT1 (tumor protein, translationally-controlled 1)
- FGD4 (FYVE, RhoGEF and PH domain containing 4)
- UBE2K (ubiquitin conjugating enzyme E2 K)
- LAMB3 (laminin subunit beta 3)
- SNTB1 (syntrophin beta 1)
- TAS2R14 (taste 2 receptor member 14)
- SUB1 (SUB1 regulator of transcription)
- PATJ (PATJ crumbs cell polarity complex component)
- EEF2 (eukaryotic translation elongation factor 2)
- TM4SF1 (transmembrane 4 L six family member 1)
- PRPF38B (pre-mRNA processing factor 38B)
- ATRX (ATRX chromatin remodeler)
- RPL37 (ribosomal protein L37)
- TNPO1 (transportin 1)
- SERINC5 (serine incorporator 5)
- EGR1 (early growth response 1)
- RPS24 (ribosomal protein S24)
- SMG1 (SMG1 nonsense mediated mRNA decay associated PI3K related kinase)
- EZR (ezrin)
- UPF2 (UPF2 regulator of nonsense mediated mRNA decay)
- MBNL1 (muscleblind like splicing regulator 1)
- PPP2R5C (protein phosphatase 2 regulatory subunit B'gamma)
- CDK6 (cyclin dependent kinase 6)
- ARIH1 (ariadne RBR E3 ubiquitin protein ligase 1)
- ARHGAP32 (Rho GTPase activating protein 32)
- CPEB4 (cytoplasmic polyadenylation element binding protein 4)
- FRMD5 (FERM domain containing 5)
- JUN (Jun proto-oncogene, AP-1 transcription factor subunit)
- JMJD1C (jumonji domain containing 1C)
- PERP (p53 apoptosis effector related to PMP22)
- HNRNPU (heterogeneous nuclear ribonucleoprotein U)
- SMURF1 (SMAD specific E3 ubiquitin protein ligase 1)
- RNF13 (ring finger protein 13)
- ATP5F1B (ATP synthase F1 subunit beta)
- CELF1 (CUGBP Elav-like family member 1)
- VPS13A (vacuolar protein sorting 13 homolog A)
- KLF5 (KLF transcription factor 5)
- UBC (ubiquitin C)
- MED13 (mediator complex subunit 13)
- PGK1 (phosphoglycerate kinase 1)
- SF3B2 (splicing factor 3b subunit 2)
- HERC4 (HECT and RLD domain containing E3 ubiquitin protein ligase 4)
- MORF4L2 (mortality factor 4 like 2)
- ARID1B (AT-rich interaction domain 1B)
- KIF5B (kinesin family member 5B)
- EPS8 (EGFR pathway substrate 8, signaling adaptor)
- RAB7A (RAB7A, member RAS oncogene family)
- HUWE1 (HECT, UBA and WWE domain containing E3 ubiquitin protein ligase 1)
- TBC1D8 (TBC1 domain family member 8)
- LMNA (lamin A/C)
- GLYR1 (glyoxylate reductase 1 homolog)
- ARPC2 (actin related protein 2/3 complex subunit 2)
- RAB1A (RAB1A, member RAS oncogene family)
- RPL4 (ribosomal protein L4)
